Set: RASGRP4
Species: Homo sapiens
Database: Harmonizome dataset CM4AI KOLF21J CRISPRi Gene Perturbation Atlas
Description: RAS guanyl releasing protein 4. The protein encoded by this gene is a member of the Ras guanyl nucleotide-releasing protein (RasGRP) family of Ras guanine nucleotide exchange factors. It contains a Ras exchange motif, a diacylglycerol-binding domain, and two calcium-binding EF hands. This protein was shown to activate H-Ras in a cation-dependent manner in vitro. Expression of this protein in myeloid cell lines was found to be correlated with elevated level of activated RAS protein, and the RAS activation can be greatly enhanced by phorbol ester treatment, which suggested a role of this protein in diacylglycerol regulated cell signaling pathways. Studies of a mast cell leukemia cell line expressing substantial amounts of abnormal transcripts of this gene indicated that this gene may play an important role in the final stages of mast cell development. Multiple transcript variants encoding different isoforms have been found for this gene. [provided by RefSeq, Apr 2009] (NCBI Entrez Gene Database, 115727)
Set type: gene perturbation
Association: gene-gene perturbation associations by differential expression of gene A following perturbation of gene B
Measurement: gene expression by RNA-seq

Increased expression (243):
KLHL35, MGAM2, NDST4, SSTR1, RIMBP2, TM4SF20, OR2AG2, AIFM3, MTTP, C6orf58, ASB10, SLC30A4, AKR1C2, SLC16A11, SPINK1, NTRK1, SRL, SLFN11, ABCC9, ZACN, NAPSA, DNAJC5B, FGD2, WDR87, ROBO4,
CD19, CIITA, PECAM1, SLC39A5, ADAT3, HBZ, MUC20, IL2RG, TAS2R10, TAS2R19, LGALS4, GALR2, LUZP4, ETV2, AIPL1, DLL4, DRGX, PHYHIPL, RFPL3, NRROS, CXCL2, POSTN, FSCN2, TMEM72, LCN12,
LCN10, SPNS2, CPB1, DLX4, ITIH2, NRN1, COXFA4L3, DEFB108B, MCHR1, ALX4, PNLIPRP1, MYH6, TBC1D3L, TMPRSS4, ASB9, ASB5, WNT16, GATA1, SEPTIN14, STING1, DERPC, CSNK2A2IP, SPMIP10, DNAAF19, SMIM45,
H2BC12L, H3-7, LHFPL7, ATP5MGL, AJM1, DNAI7, CFAP410, HNF1A, OR10AG1, FGFBP1, ERVFRD-1, TEX101, LGALS7B, CLDN2, PRB2, OASL, FOXD1, COX7A1, TIMCC, OR2A1, RAET1E, TNFRSF19, THPO, CD48, TARM1,
SAA1, CLDN24, S100B, S100G, KCNT1, GDF11, KCNAB3, CYP3A4, MSX2, LIX1, SLC22A14, ABCA10, GNA15, RSAD2, DYDC1, CSTA, HSD17B13, HCRT, TNR, ADGRA2, ERVV-1, SERPINB3, GFI1B, ITLN1, TMIGD3,
HSF5, DDI1, SYNE3, NGB, KCNA2, APOH, APOB, ERVV-2, DEFB135, DAPL1, RGCC, P2RX6, P2RX2, CTSF, SIAH3, SIRPD, ZC3H12A, CRHBP, IGLL1, IZUMO1R, CXCR4, MOS, CSDC2, KLHL41, IFI35,
SERINC4, NCR3, TTC9B, PCDHGA2, HTR1B, EPO, RTP3, NLRP14, LPA, ZNF396, IL10RA, ZNF831, CEACAM21, CLNK, TCN1, KCNK13, ITGAD, GHRH, HES2, SPAG6, ITGAM, ATAD3C, LEP, CYSRT1, TWIST1,
CD33, ANKRD30B, KCNK15, MMP12, ZNF534, PCSK1, SNTN, FOXP3, CCDC78, TRPM5, LRRC38, TGM4, ASAH2, TMEM86A, LAMB4, APOL1, PADI4, IL27, EOMES, C22orf31, SHBG, TAS2R42, TUBAL3, ALS2CL, APOA1,
DNAH10, SCT, PSPN, CRABP1, SLC35E1, RAB11A, ATP11B, NDUFS8, ANO7, FAF2, SRP14, PLEKHA4, GRK2, RNF7, LMNB1, ZNF143, ARFGAP3, DAGLA, OR2A5, HTR1F, LCP1, CTDSPL2, APOOL, SERPINB1, ENOX1,
PKIA, MYOZ3, ZNF699, ACTN2, NES, AMOTL2, MACROD2, NDUFB9, U2AF1, MTHFD2, TSLIG3A, CDC42, TMEM25, H3C11, DAB2, TMEM37, GOLGA7, HIBADH

Decreased expression (117):
IZUMO3, MIXL1, FGF8, IL23A, SCIN, LOXL4, IFIT2, PGM5, SPEGNB, PPP1R3E, PADI1, SGSM2, SH3TC2, NPL, KLHL31, PTGFRN, KCNRG, UNC45A, BRINP2, LOC102723564, COX18, SLC5A2, CD68, NOTO, MRO,
CRYAB, DIO2, SMOC1, CHAD, CCDC158, GAGE10, VSTM1, REP15, CPLANE2, KLK14, GPAT3, CLEC6A, CD53, ADAM12, MAP1A, PCDHGB5, GSDMA, ILDR2, FAM131C, FAM24B, CLPTM1L, ATP2C1, NSFL1C, CDC42BPB, KLF9,
MCOLN3, MPZ, TOMM22, SIK1, ZNF367, PPM1K, COX6C, SUMO4, FGF13, POU2F1, FIGNL1, KMT5A, PIAS3, NEURL4, CPPED1, MIGA1, AMT, PDZD2, PCSK7, UROD, MXD4, BMF, OGFR, PNPLA7, CASR,
TUT4, RASSF5, BAZ1A, PLEKHO1, TMSB15B, POLN, GRPEL2, MAP2K6, SEPTIN9, POPDC1, PRKCI, SNRNP48, SIGLEC10, NUDT9, GPRIN1, TK2, VPS16, GLYR1, GCA, MYB, NAA40, ZNF513, SHOC1, PSMA5, L3MBTL1,
NHLRC3, MAGEL2, HYAL1, MGARP, MXRA5, MAP6, C4orf33, KCNJ10, PPFIA3, ARMH3, RDX, SPDYE21, KCTD17, ANKRD10, B3GAT1, KLHL21, RPS6KA6
